Gene list: bethanechol-5539
Species: Homo sapiens
Database: Harmonizome dataset CMAP Signatures of Differentially Expressed Genes for Small Molecules
Set type: small molecule perturbation
Association: gene-small molecule associations by differential expression of gene following small molecule perturbation
Measurement: gene expression by microarray

Increased expression (97):
SMAD4, POU5F1B, PLAC4, MTA1, CHRNE, ZNF471, ZNF639, IFITM1, IRS2, ACTG2, AP3D1, FAM149B1, CD79B, AHI1, CNMD, LZTS3, DNMT3A, LPCAT3, TOP3A, ADAM22, SPINK5, FBXO40, ZNF862, DDX3X, TMEM63A,
DIO2, DST, ELOA2, TBX5, PLCB1, COPS7B, EPHB6, SDHD, HLA-DOB, ZNF778, CNKSR2, SSTR5, BEX1, IGFBP3, NCALD, FBN1, KIR3DS1, GYG2, CYP7B1, RAPGEF5, CLTB, IRF2BP1, TOM1, SPTLC3, SCN10A,
SOX15, DRD2, VIPR1, GAD2, DNPH1, LPIN1, C1orf54, AKAP8L, ZNF500, APBA1, PLA2G4C, CYP2C19, CDC25C, FZR1, TREX1, SYT11, DYNC1LI2, AP5Z1, ASPN, NOVA2, RRBP1, MYLK, HPCAL4, TCP11L1, ACAN,
ABCA7, ASPH, FOXG1, CYP3A43, NDUFAF5, CYP4F3, PPP1R17, CDHR2, SSX3, NSD2, ZIM2, VARS1, VAC14, SUGP1, IFI6, CROCC, TTLL3, BTF3P11, GK, IGLL1, KRIT1, PCCA

Decreased expression (99):
- XYLT2 (xylosyltransferase 2)
- KCTD7 (potassium channel tetramerization domain containing 7)
- CCDC186 (coiled-coil domain containing 186)
- RNF19A (ring finger protein 19A, RBR E3 ubiquitin protein ligase)
- WLS (Wnt ligand secretion mediator)
- H2AC16 (H2A clustered histone 16)
- LMNB2 (lamin B2)
- SPACA9 (sperm acrosome associated 9)
- LOC202181
- ZNF282 (zinc finger protein 282)
- RHPN1-AS1 (RHPN1 antisense RNA 1)
- MYL5 (myosin light chain 5)
- HS3ST3A1 (heparan sulfate-glucosamine 3-sulfotransferase 3A1)
- FGGY (FGGY carbohydrate kinase domain containing)
- FANCC (FA complementation group C)
- ZNF141 (zinc finger protein 141)
- RAC3 (Rac family small GTPase 3)
- RFTN1 (raftlin, lipid raft linker 1)
- BIRC7 (baculoviral IAP repeat containing 7)
- ZNF329 (zinc finger protein 329)
- CD83 (CD83 molecule)
- FGD6 (FYVE, RhoGEF and PH domain containing 6)
- KIAA0894
- ITPKC (inositol-trisphosphate 3-kinase C)
- MUL1 (mitochondrial E3 ubiquitin protein ligase 1)
- ABHD18 (abhydrolase domain containing 18)
- ALPK1 (alpha kinase 1)
- EPB41L5 (erythrocyte membrane protein band 4.1 like 5)
- SMIM14 (small integral membrane protein 14)
- PSKH1 (protein serine kinase H1)
- RNF122 (ring finger protein 122)
- TRPC4AP (transient receptor potential cation channel subfamily C member 4 associated protein)
- CFAP44 (cilia and flagella associated protein 44)
- CEP72 (centrosomal protein 72)
- EFNA3 (ephrin A3)
- FKBPL (FKBP prolyl isomerase like)
- ZNF273 (zinc finger protein 273)
- IFT22 (intraflagellar transport 22)
- MCOLN3 (mucolipin TRP cation channel 3)
- SEMA4D (semaphorin 4D)
- ERN2 (endoplasmic reticulum to nucleus signaling 2)
- ZNF652 (zinc finger protein 652)
- CAMTA2 (calmodulin binding transcription activator 2)
- HGSNAT (heparan-alpha-glucosaminide N-acetyltransferase)
- PRRG2 (proline rich and Gla domain 2)
- LZTFL1 (leucine zipper transcription factor like 1)
- CLN6 (CLN6 transmembrane ER protein)
- XAB2 (XPA binding protein 2)
- GINS4 (GINS complex subunit 4)
- ATG4A (autophagy related 4A cysteine peptidase)
- H1-5 (H1.5 linker histone, cluster member)
- CIC (capicua transcriptional repressor)
- TGFBR3 (transforming growth factor beta receptor 3)
- ST3GAL5 (ST3 beta-galactoside alpha-2,3-sialyltransferase 5)
- CASP3 (caspase 3)
- KMT5A (lysine methyltransferase 5A)
- GABRB2 (gamma-aminobutyric acid type A receptor subunit beta2)
- RAB3A (RAB3A, member RAS oncogene family)
- KREMEN2 (kringle containing transmembrane protein 2)
- SLC46A3 (solute carrier family 46 member 3)
- PGPEP1 (pyroglutamyl-peptidase I)
- BCKDHA (branched chain keto acid dehydrogenase E1 subunit alpha)
- AFF4 (ALF transcription elongation factor 4)
- PCSK1N (proprotein convertase subtilisin/kexin type 1 inhibitor)
- CNNM4 (cyclin and CBS domain divalent metal cation transport mediator 4)
- PMEPA1 (prostate transmembrane protein, androgen induced 1)
- PRRG4 (proline rich and Gla domain 4)
- WDR19 (WD repeat domain 19)
- CES3 (carboxylesterase 3)
- NSMF (NMDA receptor synaptonuclear signaling and neuronal migration factor)
- KAT2A (lysine acetyltransferase 2A)
- ST3GAL1 (ST3 beta-galactoside alpha-2,3-sialyltransferase 1)
- THNSL1 (threonine synthase like 1)
- CEBPA (CCAAT enhancer binding protein alpha)
- HSPA2 (heat shock protein family A (Hsp70) member 2)
- HIRA (histone cell cycle regulator)
- GLI3 (GLI family zinc finger 3)
- UNKL (unk like zinc finger)
- NPFFR1 (neuropeptide FF receptor 1)
- ONECUT2 (one cut homeobox 2)
- SKI (SKI proto-oncogene)
- ATP7B (ATPase copper transporting beta)
- SREK1IP1 (SREK1 interacting protein 1)
- H1-3 (H1.3 linker histone, cluster member)
- ANKRD13C-DT (ANKRD13C divergent transcript)
- ANAPC2 (anaphase promoting complex subunit 2)
- GABPA (GA binding protein transcription factor subunit alpha)
- LY6D (lymphocyte antigen 6 family member D)
- TRAF2 (TNF receptor associated factor 2)
- R3HCC1L (R3H domain and coiled-coil containing 1 like)
- LAX1 (lymphocyte transmembrane adaptor 1)
- GAB2 (GRB2 associated binding protein 2)
- H2AC14 (H2A clustered histone 14)
- HCFC2 (host cell factor C2)
- ZNF365 (zinc finger protein 365)
- LGALS3BP (galectin 3 binding protein)
- TRPV1 (transient receptor potential cation channel subfamily V member 1)
- SUZ12P1 (SUZ12 pseudogene 1)
- ANXA1 (annexin A1)
